Organism: Homo sapiens
Source: Enrichr library Sciplex Drug Perturbation Signatures 2025
Set type: genes differentially expressed after treatment with a drug or compound
Resource: https://jaspar.elixir.no/

Up-regulated or higher (499):
FBXO36, AUTS2, RSRC2, AFDN, EYA4, HACD2, PTPRM, RPL37, TANC2, ERGIC1, FYCO1, SMARCC1, CD55, RNF145, PNPLA8, PPP4R3A, SUSD1, TAF1B, PLAUR, GALNT10, MYO9A, LLGL2, ERN1, SREBF1, DAPK1,
EXT1, GPRC5A, LRMDA, ALPK2, FARP2, OSBPL10, SESTD1, MAX, ADAM17, KDM4A, ZBTB20, CUL5, EVA1C, PEAK1, ACAD10, VGLL4, ABCC3, PICALM, GMDS, OGT, ATP2A2, SIDT1, CHGB, ESYT2, KLHL24,
RMND5A, TNFRSF21, GCNT2, FGG, GNAI1, HNRNPF, ATE1, RIOK3, SLC25A21, RIN2, NUMB, TPM1, CEACAM6, PCED1B, ANKRD27, FAM204A, CNNM2, TACC1, RBPMS, PLEKHA5, MTUS1, PHC3, ASAP2, CSTPP1, RNF19A,
PCMT1, NR4A2, ROBO1, ZBTB35, MTG2, DGKD, UNK, RPS9, NR4A1, ULK2, ZNF254, RAB6A, DNMBP, MYO1D, RPL31, CMTM4, INVS, LINGO2, MSN, FOXP1, THSD7A, RSRC1, VTI1A, PRKD2, IL18,
BIRC6, PDE4B, FOSB, KLHL5, FAM177A1, HILPDA, DDX17, MUC5B, GBE1, CAMK2N1, ZFHX3, AGR2, MLXIP, CABLES1, PRKD3, DSTN, LRCH3, YIPF4, GLI2, HEATR5A, AFF4, CNTN1, RERE, DIAPH2, FN1,
AKT2, CNKSR3, DDHD1, SVIL, APLP2, IGF1R, GCC2, ERRFI1, FNDC3A, PAPSS2, MIPOL1, SNX19, PCSK7, SOS1, ARIH1, PDS5A, STRBP, YWHAZ, SPATA6L, KIAA1191, EZR, THSD4, DNAAF9, VOPP1, RAB1A,
NCEH1, PCDH9, SETBP1, ELOVL5, NFE2L2, RFX3, PACS2, FBXO28, UTRN, PDE7A, ELF2, PRKRA, PRKCSH, FGL1, CCDC68, ANK3, NTN4, COL4A3, SEPTIN11, ALG13, SMIM14, RRM2B, ZNF704, TRRAP, MPRIP,
METTL25, CNTNAP3B, TIGAR, ENSA, SEC24B, PTP4A1, LGSN, NRG1, BMP6, ETF1, PLCB1, UGCG, ITGB4, THRB, INSR, SUMF1, AREG, MDM2, PSD3, RHOT1, NR4A3, TNS4, PARD3B, AKT3, WDR12,
WDR82, ZHX2, ADGRE5, MEF2A, CPM, PCSK6, SATB2, DTWD1, PRPF3, HMBOX1, NBR1, ZCCHC7, EIF3K, ZNF195, TP63, PACS1, TMTC2, RBMS1, PLA2G4A, RAPH1, NOSTRIN, RAB3GAP2, BLTP1, PTBP3, SLC38A1,
PDIA3, SFMBT2, ZC2HC1A, PDLIM5, WIPI1, ELOF1, ANXA2, ALDH2, EML4, VMP1, ST6GAL2, STAMBP, ETV3, TRMT61B, TAOK3, PSEN1, RPS6KA3, MMAB, PATJ, FGA, PDE1C, CRK, EHBP1, CNTNAP3, MYADM,
KLF7, ZMAT4, TM9SF3, ITFG2, LPGAT1, TFCP2, NOVA1, DNAJC9, PCBP2, BCAS3, PAQR5, TMEM192, NAA38, LTBR, GABRB3, CPSF7, IER5L, MYO6, NSMCE2, NSD1, PTCD3, RPL13A, ATOSA, ARHGEF28, TTC6,
EIF4G3, SNTB1, CYP24A1, FGB, ETV4, CALR, LOC102724023, PKP4, FANCL, RHPN2, FOSL1, PSMD8, DDX42, LARGE1, DUSP5, FAT1, LTBP1, FNDC3B, ETNK1, ABHD18, PCMTD1, KIFC3, USP53, RNF115, NKTR,
SLC35F3, SOS2, RRAS2, SMAD2, TPCN1, RPL15, TRIM44, TAF1D, ERC2, AP2A2, WSB1, SLC2A3, TGFBI, VASP, C5, CDK17, TNFSF15, ITGB5, ISG20, PHLPP1, RPRD2, FCGBP, KAT6A, TNRC6B, NSUN6,
CYP4F3, TACC2, ALCAM, MUC5AC, EXOC2, KIAA1671, LRP10, KLF6, UTY, NFIA, DDX50, FBXL20, OPHN1, BICRAL, AHNAK, TTC19, SMC5, ACACB, NEDD9, REL, KLF12, ANKIB1, NAP1L1, ARHGAP26, PON2,
FAM222B, EIF4EBP2, KDELR2, ERBB2, TMEM156, SH3PXD2A, LRP8, BCL2L13, ARB2A, KMT5B, GTPBP10, SLC23A1, CP, ZSWIM5, TRPC4AP, BAIAP2L1, GPCPD1, VPS54, PAPPA, MAP2K4, PTPRF, JADE1, SMOC1, CARS1, AKAP10,
CRLF3, PDZD8, DHX34, SLC25A37, KSR1, PDE10A, BCAS1, GNE, KLF3, CDK13, SLC7A11, LRRK2, MGLL, BMPR1B, SNAP25, RPS5, HM13, ST8SIA4, ITGB1, RPS2, ZNF644, HSPA9, TNPO1, NOTCH2, LANCL1,
ATG13, DOCK9, RBMS2, COL4A4, IFT81, BASP1, PACSIN2, CUX1, STK38L, NFIB, TRIM66, WDR72, NR1D2, CYSTM1, SNX8, CSNK1A1, RBM39, PER2, STX5, FAM107B, NDEL1, TSC22D2, GSR, BAZ2B, RAB22A,
ARF4, AHCYL2, SHPRH, PSMA7, CES2, SEC24D, PHYKPL, C1RL, SMARCA1, PABPC1, SLC35F5, SCMH1, CXADR, FBXL2, GRAMD1A, POLR2A, RHOBTB1, R3HDM2, NCOA6, FAM168B, GOLM2, TRA2A, DENND4C, RYBP, CHN1,
PDE4D, LDLRAD4, TSEN2, SEC31A, GALNT1, CNNM1, MORF4L2, ARHGAP18, FBXW2, MCU, EFR3A, MAP2K5, B9D1, UNC5D, CSTF3, FILIP1, TOB1, SIRT2, TPM4, TFPI, NDUFAF2, TES, GPATCH8, CACNA1D, NHSL3,
MACROD2, XIAP, SCAF8, SKIL, DYNC2I1, EPS8, USP40, DNAJC22, SLC12A2, CNST, MTHFD1L, TRAM1, ABHD3, AVPI1, PCNX2, ZFAND3, NFAT5, LITAF, CTSL, RNF43, AGO3, KANTR, GARNL3, ETFA

Down-regulated or lower (500):
EPC2, NUP155, ASPH, NT5C2, PBX3, ZNF292, THADA, SPOP, GOLGA4, CUL4A, PA2G4, CENPF, MYCBP2, GLYR1, SHANK2, ELP4, ACSL3, CHCHD6, MIS18BP1, TMEM120B, RNASE3, SIPA1L3, PRDX1, CHCHD2, TMEM135,
JMJD1C, SERPINA2, SQSTM1, KAT6B, MBD5, PSMD2, DDX56, NIPSNAP1, LRRC58, ALDH3A1, EXOSC5, VCP, POLK, SIK3, DNAJC1, TOMM40, STXBP4, SFXN1, CLASP2, KYNU, AFG2A, RASA2, PEBP1, GCLM, ABCC2,
QSER1, ZFC3H1, NUCKS1, PHACTR4, MRPS34, FKBP3, ACTR3, AKR1C3, GJD3, PKM, ATP8B1, MCM8, TAOK1, ATF6, RAD54L2, PHF14, LARP4B, TNFRSF10A, RPL19, WWC1, LOC112694756, AKR1C1, KIF2A, DENND1B, XRCC5,
DOCK1, HSPG2, KRT8, HERC1, VDAC1, USP9X, EXO1, SMAD3, GSTCD, ARHGAP35, TOP2A, KIAA1328, DOCK5, PTGR1, UGDH, VPS72, PUM3, OPA3, RAB10, DHX57, RPLP0, SDC1, MFGE8, MED13L, SMIM44,
ABCC4, SMG7, MYO10, TMCC1, AP1S3, BABAM2, ATP1A4, BICDL1, FTH1, PDAP1, GMCL1, LDHA, IDE, RPTOR, AKR1C2, EXT2, CHD4, LARS2, DCBLD2, TRPM7, ERCC6L2, CEP85L, FANCI, SCAP, N4BP1,
HSPD1, INTS10, GAPDH, SLC4A7, PTPRJ, AMBRA1, EFL1, CMSS1, TENM3, TEAD1, LMAN1, VPS13A, AUP1, AFTPH, PRKAR1B, PCYOX1, LARP1, LPP, TRIP12, PIAS1, FADS2, PKN2, HERC2, NCOR2, FLNA,
STIP1, CENPP, GLIS3, DBF4B, CDT1, DOCK10, NPAS2, EFNA5, GOLM1, SLC6A6, BICD1, CDKL5, ZSWIM6, MPZL1, FAM13B, LGR4, MGST1, INO80, URB2, ITCH, TRIO, ANXA1, KRT7, CADM2, B4GALT5,
BTBD9, EIF3I, GSPT1, PHIP, TNFRSF1A, ANKRD11, GRB10, IQGAP1, TUBB, OLA1, FUS, SLC75A1, UBB, SUCLG2, KCMF1, U2SURP, LUC7L, CALM1, KPNB1, CBFB, ARID1B, ABCC1, H4C3, SLC1A5, TK1,
MECP2, CLIP1, ATN1, SNRPB, CMIP, NCOA1, SFXN5, GTF2I, USP3, RNF216, CLTC, NSD2, CHD3, FGFR1, NCAPG, HSP90B1, SPACA6, NBAS, CCND1, POLR2L, HADHA, UBR5, CCDC137, NRCAM, CLSTN1,
MAP1B, CGGBP1, SLC71A2, CEMIP2, ZNRF3, HEATR5B, PHLPP2, SYNJ2, MPG, TCF12, NQO1, WDR44, MAP4K5, ASAP1, TLN1, SMG6, RBFOX3, NAA25, RNFT2, NMRAL1, BLTP2, CCAR1, DIAPH1, CCDC88A, PBX1,
EIF4G1, RAPGEF1, CPNE8, SLCO3A1, MYO1B, GPR39, PRRC2C, MAP3K2, RPN2, ZNF121, CAMK2D, NUFIP2, GTF2H1, MAML3, YWHAB, BMPR2, ALDH1A1, TPR, RPLP2, GNPDA1, EPHX1, CLPTM1, VEZT, LHFPL2, SETD5,
UBE2G1, ASH1L, HSP90AA1, KRT18, HSPA5, TBCA, DLGAP4, ATAD5, UBL4A, REV3L, SLC47A1, DIAPH3, GALNT2, HSP90AB1, ZNF124, MUSK, DNAJB14, PRKDC, IPO7, MGA, DST, MKLN1, ATP5F1B, C2CD3, MIA2,
RPL23, SRSF10, TP53, PARK7, EPRS1, PRR11, RABGAP1L, SKIC3, ADCY9, ACTN4, ENO1, RMDN3, ZBTB38, KPNA3, AHCYL1, ILF2, UBE2E2, ARIH2, TFG, TENT4A, BRI3BP, RPH3AL, ACACA, AGAP1, KIAA1549,
STAU2, S100A4, XPO1, SCD, FRMD5, ATP1B1, PDE7B, USP37, TRAP1, RPS11, PHGDH, GIGYF2, IPO11, EGFR, CDC42BPB, GLB1, CD151, TENT2, CYB5B, ATAD2, APPBP2, BRIP1, METTL8, PGK1, PITPNA,
DIDO1, MEGF8, RNGTT, CSE1L, PTMS, ACLY, SF1, ENOSF1, USP32, PCDHB16, CTSD, SPINT2, RUVBL2, MYOF, RPL29, NOL11, ASPM, TKT, ADPGK, MKI67, AOPEP, PRNP, NHSL1, PPM1B, POTEF,
GPC1, SEPTIN9, TBC1D5, FBXO42, UBXN2A, EIF2AK2, TAGLN2, FAM168A, PCSK5, PPP6R3, PPP1R9A, NIPSNAP2, CLASRP, SLC3A2, CDK12, TM9SF2, SLC16A5, BRAF, TGOLN2, SPTBN1, KTN1, HIF1A, NR2F2, BLM, BUD23,
KANK2, PANK2, NEIL3, MYO1E, ABTB3, CEP112, SLC39A10, AP2B1, STX8, TTL, NDUFV1, TBC1D14, RPAP2, TUBA1B, BFAR, PRKCA, MZT2A, LRBA, ASCC3, TIMELESS, MRTFA, ZRANB3, ARMH3, AKR1B1, RPL35,
NCOA2, SAMD8, ROCK2, PHKB, FRMD3, MBTPS1, TTC28, NCOA3, PLD5, WDR26, VKORC1L1, ECT2, ATF7IP, DCAF7, PTGES3, DDX46, NINL, FRMD4A, DUSP16, WWTR1, CA12, RTN4RL2, CPLX2, EGLN1, NRIP1,
ARL15, LMNB2, PSMD1, KIF13A, PCLAF, NPM1, SLC7A5, DNAJC5, ZFR, PLEC, COX4I1, ANAPC11, WWOX, TANGO6, DNM2, HACD3, NPEPPS, DCAKD, SMC4, AKR1B10, SLC16A1, PRKCE, DPY19L1, CDR2, UVRAG,
TNRC18, MYEOV, HSF1, PRDX4, ACBD5, DDOST, SMAD5, RAD51B, ATRX, KMT2E, SRRM1, KIF5B, YWHAE, NLK, RBM15, COX8A, KRT81, CD63, SLC9A7, CLU, UBE2I, RRP1B, APPL2, FTL, BAZ1B

Gene list: A549 INIPARIB 10NM 72H
